CPC004 PC3 24H-vorinostat-10.0
Homo sapiens, Enrichr library LINCS L1000 Chem Pert

Set type: genes differentially expressed after treatment with a drug or compound
Resource: https://clue.io/

Up-regulated or higher (180):
APBB2, PAGR1, CA4, AOX1, ARHGAP11A, ZNF814, CMPK1, FASTKD5, EMG1, GP6, ETV2, CCND1, CRH, STUM, APOE, L1CAM, CDK10, ACOT9, BMP15, WNT7A, GGA2, COPS7B, CCND2, CDK13, IL16,
EXOG, CD58, CAPN10, BRCA2, HLA-DRA, CLOCK, ARID1A, TCP11L1, RETREG2, TLE6, BCL7C, CXCL5, CTSB, FNDC4, PDE3B, KCTD14, NR3C1, NEUROG3, GTF2E2, CAPG, DDX31, FEZ2, XK, FZD3, ISYNA1,
GSC2, GOLGA1, TLR5, EI24, REX1BD, VCAM1, ADAM17, TLL2, KLHL35, OR10J1, PRPF4, ZWINT, CA12, ELAVL4, NOX4, DCAF11, DCTD, TAF1A, GHR, WASHC3, CYP11A1, ENDOU, AP1S1, GADD45A, CLDN18,
PTK2B, LHCGR, ACRV1, SLC5A6, CDC14B, LAMA3, LAP3, TAF7L, UBQLN2, FBXL12, COPZ2, ITPR1, DST, MTERF3, SFRP1, CCL18, SRCAP, ATP6V0A2, FBXO24, AMDHD2, DTX2, AKR1C3, ECEL1, PIN1P1, MSX1,
FAM53C, OGFRL1, EPS8L1, GTPBP8, GNAQ, NOTCH1, GRK6, GSTK1, PIGF, CPNE3, C1QA, AKR1C2, CREG1, ARHGEF18, ANKRA2, ARHGAP28, PPP2R5D, TDRD3, PPP6R1, ALDH7A1, DPT, GBE1, RELB, CHMP4A, GYPA,
DSG2, ALDH1L1, ZNF813, LMF2, THAP12, ITGA2, ATXN2L, ADIPOR1, ATXN1, AP1S2, ATP5PF, MXI1, C14orf93, KCNF1, TMEM230, ITCH, BAP1, CCDC86, PATJ, CACNA1D, TMEM97, GOLGA2, DR1, CDKN2A, CCKBR,
C1QB, BNIP3, FCER1G, KDM6A, PRAMEF11, AAK1, APMAP, PLPBP, PRPSAP2, NEU2, ODR4, BNC2, PNP, NFKB2, COPS8, ZNF816, DNMT3L, ADH5, MTF2, MEIS3P1, EDEM3, DKK3, CA5BP1, EPB41L1, ANGEL2,
P4HA2, EDA, FBXL14, ENPP1, CORO1A

Down-regulated or lower (153):
HNRNPU, TACC2, CASP10, HROB, ALDH3B1, TRPV6, AMH, CD52, CD6, PSME2, PCM1, ARHGAP33, ALX3, PDE4DIP, FBLN1, SGF29, OXCT1, ATRX, TIMM17B, CDK5RAP3, TMCO1, ADD3, SH3BP5, CDC14B, DSCC1,
BRD4, B3GALT1, CBX3, GAPDH, DUSP4, RUVBL1, DENR, RPS6, AASDHPPT, NUP133, DICER1, ESRRG, FPGT, CYP1A1, BTN3A1, CLINT1, GK, MVB12B, CROCC, BOP1, SPTAN1, CDKL5, CASK, ZNF395, COL10A1,
ARL3, GABRR2, KNG1, DAXX, FTSJ1, ACTR2, DIAPH1, BIN1, ADGRE3, VPS72, ETHE1, TOP2A, CLEC7A, CDKN1C, HLA-DMA, BLCAP, FEV, METRN, CIRBP, ADCY1, LYRM1, MYL9, APOC4, FBLN2, ACTR5,
PTPRC, RFX5, C2CD2, ATP2A3, TRAPPC6A, GH1, CPSF7, KNL1, DEGS1, SLC25A46, DMAC2L, BRF2, H3C8, LINC00574, GPR161, ACVR1, COMMD4, GABRP, ELF4, EHBP1, ACSBG1, AURKA, KDELR2, ARHGAP25, ILK,
ATP6V1D, LINC01565, FXYD7, AIMP2, DDX3X, ASGR1, UTP25, ASB1, BABAM2, HBB, EIF5A, CSPG5, CADM4, ZC2HC1C, COA1, PUM2, GPATCH8, MYBL2, LYSET, POLD4, ATF4, AKT3, TUBB6, NUDT21, BCL2L10,
STAT5B, FGF18, RPN1, EED, CD84, GYPA, CAMK2G, GNAS, CD40, JMJD6, GGCX, CDV3, HMGCS1, TOX4, ALMS1, NIPSNAP1, CDC14A, DSP, CHD3, BMP7, APC2, CENPE, FZD1, CD207, CD209,
ATP6V0B, EFNA4, UBE2L6
